SODIUM ARSENITE 443495 mouse GSE11056 sample 3360
Mus musculus, Enrichr library Drug Perturbations from GEO

Study: GSE11056
Set type: genes differentially expressed after treatment with a drug or compound
Resource: http://www.ncbi.nlm.nih.gov/geo/

Up-regulated or higher (224):
Ctu1, Ccr1, Gm38457, Zkscan4, Gm7536, Serinc4, 9630050E16Rik, Cdca5, Dennd2c, Egr1, Dhx35, Tspan11, Dck, Il1b, Yipf2, Casp4, 2310022A10Rik, Mefv, Camk2n2, Dusp1, GM19586, Ctu2, P2ry10, Trub2, Gm8096,
Ppp1r3d, Ces2b, Gal3st1, Rrp8, Nudcd2, Tatdn2, 1110046J04Rik, 4921515L22Rik, Bex1, AA409261, Mesp2, Zfand1, Cd300lb, Arg2, 9630019E01Rik, Trgv3, BC048403, B430105A11Rik, Armc7, A930035D04Rik, Gm19579, Prmt8, Itgbl1, Tor2a, Chfr,
Lrrc42, Zfp770, Mindy4, Myl2, Dse, Lrp11, 2210406O10Rik, Slc41a2, Dcaf10, Bcl11b, Zfp626, 4930562F07Rik, Zdhhc1, Mmp3, Ect2, Chid1, Lrguk, Ccne2, Pde9a, Cebpd, Egr2, LOC100505066, Slc40a1, Mical1, Ccl12,
Sp4, Med9os, Yars1, Zfp958, Ier2, Pcgf1, Slc33a1, LOC665506, Pttg1ip, Ubtd2, Rad51, C130070B15Rik, LOC381765, Tbata, Taf9-ps, 9930031P18Rik, Nudt1, Epop, Dntt, Cst6, Zfp867, Morc4, Slfn4, Junb, Sh2d1a,
Zfp7, Pla2g7, Slfnlnc, Ankrd49, Vwa3b, Glipr1, Mlh3, Gzmb, Ada, Cd33, Enox2, Hars1, Kcne4, Ezh2, 1700012D01Rik, Ubd, Ddx39a, Pstpip1, Tspyl3, BC022687, H3c15, Amz1, Wfdc18, Depdc1b, Zfp810,
Alkbh2, Oas1c, Pus7, Rab3gap2, Panct2, A930004J17Rik, Scin, Cd8a, GM6453, Hpgd, Zfp472, Csf3r, Pcdhb3, Pih1d2, 4932433N03Rik, Xlr4c, Zbtb16, Wfdc6a, Hmgb2, Nup37, Birc5, 4930592A05Rik, Sdc4, Esm1, Pcdhb7,
Tgds, Tmem250, 4933432I03Rik, Fcgr4, Msh6, Prr3, Dhps, Arhgap22, Maff, Prss16, Gfi1, Tent5b, Ifi44, Ptpn22, Yy2, Wrap73, Dipk1b, 2810433D01Rik, Zmynd15, Cd3d, Calcb, SIGLEC5, Tfpi2, Zfp202, GM20249,
Rrm2, Brwd3, Mcat, Nhej1, Cd200r4, Abhd8, 1700100I10Rik, Ptgs2, Bik, Fabp12, Shcbp1, Rag1, Gm8203, Gabrb1, Thy1, 1700097N02Rik, 8430426J06Rik, Esrp2, 2700079J08Rik, Klc3, Wrap53, Serpina3g, Trat1, Alg13, Leo1,
Wdr24, Ube2t, Marco, Lipt2, AY036118, GM19831, Myo1h, Trmt10b, Lppos, Slc25a16, Lat, Polg2, Galnt12, Thoc1, Ppm1h, Cst8, Cd5, Cul2, Psmb11, Gjb6, Nfe2, Ncapg, AI314604, Nuak2

Down-regulated or lower (376):
1700001G11Rik, 1700120C14Rik, 1700120K04Rik, 1810008B01Rik, 2210416O15Rik, 2210419D22Rik, 2310057B04Rik, 4930417H01Rik, 4930428F12Rik, 4930551A22RIK, 4933411K16Rik, 5330406M23Rik, 6720475J19Rik, 9430015G10Rik, Aadac, Abcb11, Abcb4, Ache, Actg2, Adam6b, Adig, Adipoq, Afm, Agt, Ahsg,
AI195470, Akp3, Akr1c18, Akr1c6, Alb, Aldh1a2, Aldob, Alox15, Ambp, Amotl2, Amy1, Ang2, Angptl3, Ankrd2, Anks4b, Aoc1, Aoc3, Apoa1, Apoa2, Apoa5, Apob, Apoc1, Apoc3, Apoc4, Apof,
Apoh, Apom, Apon, Arg1, Tat, Atp1b2, AU040972, AW549877, Azgp1, Bank1, BB144871, BC024139, BC046401, BC048546, Bhmt, Blk, Bmp4, Bpifa1, Bpifb1, Bpnt1, C4bp, C79685, C8a, C8b, C8g,
C9, Ca1, Ca3, Camp, Cap2, Casp8, Catsperz, Ccl3, Cd19, Cd5l, Cd79a, Cdh5, Ceacam1, Ces1c, Ces2a, Ces3b, Cfb, Cfd, Cfi, Chad, Cidea, Cilp2, Clca1, Cma2, Cnmd,
Col10a1, Col15a1, Col2a1, Col4a3, Comp, Corin, Cox8b, Cpn2, Cps1, Ctnnd1, Ctse, Ctsg, Cxcl13, Cxcr5, Cyp1a2, Cyp26a1, Cyp2a12, Cyp2a5, Cyp2c23, Cyp2c29, Cyp2c37, Cyp2c50, Cyp2c54, Cyp2c68, Cyp2c70,
Cyp2d10, Cyp2d26, Cyp2d9, Cyp2e1, Cyp3a11, Cyp3a25, Cytl1, D5Ertd543e, D6Ertd234e, Dbp, Dgat2, Crp, Dmgdh, Dsc2, Dync1li1, Ednrb, Eml2, Ephx2, Epx, Erdr1x, Erg, Etv5, Evx2, F12, F2,
F9, Fabp4, Fabp7, Fam236e, Fbp1, Fcmr, Fcna, Fendrr, Fga, Fgb, Fgf12, Fgg, Fgl1, Fhod3, Filip1l, Fmod, Ftcd, Fxyd3, G530011O06Rik, G6pc1, Gast, Gc, Gfi1b, Gjb1, Gm1123,
Gm13526, Gm13648, Gm19929, Gm6030, Gm9648, Grid2ip, Gucy1a1, Gulo, H1f8, H2-M10.1, H2-Q10, Haao, Hal, Hamp, Hgd, Hpd, Hpx, Hs3st3a1, Hsd17b2, Hspa1a, Hspa1b, Hspb1, Hspb3, Hspb7, Hsph1,
Ifna1, Igkv15-103, Igkv6-14, Igkv8-30, Igkv9-120, Iglc2, Iglc3, Inhca, Irx1, Kctd16, Keg1, Klk1b5, Klkb1, Kmo, Kng1, Krt15, Krt27, Laptm4a, Lcat, Lce1i, Lect2, Lgr6, Lhx2, Lmntd1, LOC100048884,
LOC100503186, Lratd1, Lrrn4, Lrrc3b, Lrrc4b, Ltbp4, Ltf, Lum, Malat1, Mat1a, Mbl2, Mdk, Med27, Meltf, Mfap4, Mir425, Mirlet7d, Mlip, Mn1, Ms4a1, Mtarc1, Muc5b, Mug1, Mug3-ps, Mup10,
Mup2, Mup3, Mup7, Mybphl, Myl1, Myl7, Myl9, Mylk3, Myo7b, Myom2, Mypn, Nat8f2, Ndrg4, Neat1, Net1, Ngp, Notch3, Nppa, Npy, Nr1i3, Hrg, Omd, Omg, Nrp, Orm1,
Otc, P2rx7, Pah, Pbp2, Per1, Phf21b, Phlda1, Pipox, Plg, Plin4, Plp1, Rbp4, Porcn, Pou2af1, Prg2, Prg4, Prss55, Pzp2, Rara, Rdh7, Reg3g, Retn, Rgn, Rnf207, Rpp25,
Rraga, Sds, Scaf1, Scgb3a1, Sdsl, Sema3g, Septin1, Serpina10, Serpina11, Serpina12, Serpina1a, Serpina1b, Serpina1c, Serpina1d, Serpina3k, Serpina6, Serpinc1, Serpinf2, Siglecg, Slc10a1, Slc17a3, Slc22a1, Slc27a2, Slc27a5, Slc2a2,
Slc2a4, Sln, Smpx, Snorc, Spata31d1d, Speer3, Spib, Stard13, Stra6l, Sult2a8, Syce1, Syn1, Tacr2, Tas1r1, Tas1r3, Tcap, Tdo2, Tex48, Tff2, Tfr2, Th, Thrsp, Tmem182, Tmem213, Tmem45b,
Tmt1a3, Tnfrsf13c, Tnfsf8, Tnni3, Tnnt2, Tnnt3, Trim30d, Ttr, Ucma, Ucp1, Ugt2b1, Ugt2b34, Ugt2b35, Ugt2b36, Ugt2b5, Ugt3a2, Uox, Upb1, Usp17lc, Vat1l, Vps33b, Vtn, Xcr1, Xirp1, Zc3h12d,
Zfp108
